CPC014 NPC 24H-hy-10044-10.0
Homo sapiens, Enrichr library LINCS L1000 Chem Pert

Set type: genes differentially expressed after treatment with a drug or compound
Resource: https://clue.io/

Up-regulated or higher (43):
- ACTL7A (actin like 7A)
- ADAMTS7 (ADAM metallopeptidase with thrombospondin type 1 motif 7)
- AKAP13 (A-kinase anchoring protein 13)
- ANGPT2 (angiopoietin 2)
- APEH (acylaminoacyl-peptide hydrolase)
- ATN1 (atrophin 1)
- BMP7 (bone morphogenetic protein 7)
- CAPG (capping actin protein, gelsolin like)
- CTRB2 (chymotrypsinogen B2)
- ENDOU (endonuclease, poly(U) specific)
- FOXO3 (forkhead box O3)
- GNAZ (G protein subunit alpha z)
- GTF2H3 (general transcription factor IIH subunit 3)
- GTF3C2 (general transcription factor IIIC subunit 2)
- HCG4B (HLA complex group 4B)
- IL6ST (interleukin 6 cytokine family signal transducer)
- IMPG1 (interphotoreceptor matrix proteoglycan 1)
- ITGB4 (integrin subunit beta 4)
- KRT6A (keratin 6A)
- LMO4 (LIM domain only 4)
- MAP2K2 (mitogen-activated protein kinase kinase 2)
- MEIS3P1 (Meis homeobox 3 pseudogene 1)
- MT1G (metallothionein 1G)
- MTMR7 (myotubularin related protein 7)
- NBR1 (NBR1 autophagy cargo receptor)
- NCR3 (natural cytotoxicity triggering receptor 3)
- NOX4 (NADPH oxidase 4)
- NPAT (nuclear protein, coactivator of histone transcription)
- NSUN6 (NOP2/Sun RNA methyltransferase 6)
- OR1D2 (olfactory receptor family 1 subfamily D member 2)
- PCBD1 (pterin-4 alpha-carbinolamine dehydratase 1)
- PLXNB2 (plexin B2)
- PPM1B (protein phosphatase, Mg2+/Mn2+ dependent 1B)
- PPP1CA (protein phosphatase 1 catalytic subunit alpha)
- PPP2R5D (protein phosphatase 2 regulatory subunit B'delta)
- PRNP (prion protein (Kanno blood group))
- PTMA (prothymosin alpha)
- PTPRC (protein tyrosine phosphatase receptor type C)
- RGS10 (regulator of G protein signaling 10)
- RPAIN (RPA interacting protein)
- TSEN2 (tRNA splicing endonuclease subunit 2)
- UTP14A (UTP14A small subunit processome component)
- WASHC4 (WASH complex subunit 4)

Down-regulated or lower (67):
ADAM22, ADGRE3, AKAP13, ALDH9A1, ALDOA, APLNR, APOE, ARHGAP28, ARL6IP4, ASPHD1, ATP8B4, BAD, BCAR3, BCL7A, BIN1, CA12, CACFD1, CAPRIN1, CBFA2T2, CCL8, CD7, CDK2, CHD3, CLEC1B, CNOT4,
CNPY2, CTNNA1, DNAJC9, DSP, EED, ELK4, GAPDH, GMNN, GNB5, GPX7, GRN, HDC, IGFBP1, ITGA2, KIF18B, KIFBP, KIT, LAGE3, LAMA3, LSM14A, MSH6, MTNAP1, NAXD, NIBAN1, NOP14-AS1,
PAFAH1B3, PAGR1, PLEKHH3, PTPRC, RAB27A, RPS6KA1, RRP8, SBSPON, SCAND1, SEC22B, SGCB, SLC14A2, SMC4, SNX13, TEDC2, TGFBR2, XPNPEP2
